Organism: Homo sapiens
Source: Enrichr library LINCS L1000 Chem Pert
Set type: genes differentially expressed after treatment with a drug or compound
Resource: https://clue.io/

Up-regulated or higher (41):
ACAA2 BNC2 CA14 CACYBP CCDC15 CD55 CD8B CERK CHAC1 CLU COCH CYP2R1 ENDOU GRID2 IL12A INTS9 IPO9 KRT12 KRT13 MARS1 MTCL1 NCR1 NIPSNAP1 PATJ POU3F2
PYGL SLC27A3 SLC35F2 TFCP2 ZNF10 ZNF783 ZNF787 ZNF79 ZNHIT2 ZNHIT3 ZNHIT6 ZSCAN2 ZWILCH ZWINT ZXDB ZXDC

Down-regulated or lower (9):
- AMZ2 (archaelysin family metallopeptidase 2)
- APOC4 (apolipoprotein C4)
- ARHGAP15 (Rho GTPase activating protein 15)
- ASF1A (anti-silencing function 1A histone chaperone)
- BIRC3 (baculoviral IAP repeat containing 3)
- C6orf62 (chromosome 6 open reading frame 62)
- CD164 (CD164 molecule)
- DPY19L2P2 (DPY19L2 pseudogene 2)
- FAM120A (family with sequence similarity 120 member A)

Set: CPC019 A375 6H-BRD-K65093687-10.0
